# prazosin-5416

Organism: Homo sapiens
Source: Harmonizome dataset CMAP Signatures of Differentially Expressed Genes for Small Molecules
Set type: small molecule perturbation
Association: gene-small molecule associations by differential expression of gene following small molecule perturbation
Measurement: gene expression by microarray

Increased expression (97):
PIAS2 ADCK2 ZC3H13 FLT1 MPO NPFFR1 OR7E24 PIM1 GPLD1 MBD2 WTAP OGDHL SHFL TNFRSF25 CLCN4 IFIT1 WHRN NEURL1 GNG3 EFNB3 KLRB1 MYL11 GLP1R CYTH1 GLS
CACNA1I TLR2 ICA1 CDKN1C ALS2CL CLEC4A COL11A2 CRKL GP6 PLCB3 TMC6 PLCD1 CRTAM DOCK6 MST1 FHIT RBM26 PPIL2 PLAU AHI1 ARIH2 UPK2 MUC2 C1orf105 SPPL2B
GNB3 NMT1 TBL1Y CNTN5 CDON ASMT CCNO ZSCAN26 PATZ1 GNAS BET1L TPMT FSCN1 WNK1 ICOSLG LGALS4 DYM UBA6 THBS1 DPYSL4 PRKAA2 RB1 TRIM31 TICAM1 LEPR
BEST2 SRSF7 IL2RB SGCD TBXA2R CHRNA2 BCAT1 MTHFR APAF1 REEP2 L3MBTL1 VDR NR3C1 SMAD3 EPM2A KIF1C AGAP2 PIGR CDADC1 ALOX15 GSAP NDRG2

Decreased expression (99):
A4GALT, ABLIM3, ACSF2, AEBP1, AKR1B10, ALPK1, APBB3, ARID3B, BGLAP, BICRA, C19orf73, CA11, CD8A, CEP72, CHKB, CHRM3, CHST8, CLCN2, CLCN6, CLDN15, COPS7B, CORT, CRABP1, CRIP1, CRY2,
CTSK, CUZD1, ELOA2, ETV6, FAM120C, FANCC, GPATCH3, GPR87, GTF2A1, H2AC16, H4C5, HOXC5, HSD17B14, IFI27, IFI6, IFT54, IGSF1, JUNB, KCNF1, KCNN4, KCTD15, KIAA0894, KLF7, KRT15, LAMP3,
LRP2, MACO1, MBNL3, MCF2L, MRPS18C, NAA80, NAIP, NDOR1, NEK11, NES, NFKBIL1, NHERF2, NKX3-2, NPTX1, ONECUT2, PCDHGB5, RAD54L2, RFNG, RHPN1-AS1, RNF126P1, RNF39, ROM1, RPL23AP32, RSPH14, S100A9,
SCAI, SEMA4A, SMIM14, SND1-IT1, SPINK5, STX1A, TCHH, TLE5, TLN1, TMEM120B, TMEM121, TRPC5, TRPV6, TUBA3C, UNC93B1, USP20, VASH1, VIPR1, VPS33A, VPS39, WDR62, YIF1B, ZBTB22, ZNF74
